GSE216538_0_v_2_mrs2_mouse
Mus musculus (genes given as human orthologs), Harmonizome dataset RummaGEO Gene Perturbation Signatures

wt cd f inguinal white adipose iwat (lymph nodes removed) chow diet vs ko wd l whole liver mrs2 western diet (RummaGEO, )

Study: GSE216538
Link: https://rummageo.com/term-search?q=GSE216538
Set type: gene perturbation
Association: gene-gene perturbation associations by differential expression of genes across RNA-seq samples from NCBI GEO
Measurement: gene expression by RNA-seq

Increased expression (592):
SLC33A1, AGXT2, GCK, F13B, PGRMC1, PTPN3, HJV, NR1H4, MIMS2, KRT18, DUS1L, AMACR, GOT1, UROC1, URAD, SLC25A21, TM7SF2, EVA1A, NR5A2, AADAC, ZDHHC6, MGAM, SORD, ABCG5, OCIAD2,
PCBD1, SLC67A1, TRMT2B, MPC2, ENPP3, ALDOB, GUCD1, LMAN1, GPSM2, AKR1D1, RMND1, GNAI3, CCDC85C, SLC25A13, MCC, HABP4, CMTM8, TPMT, SELENOO, PIGR, ACAA2, SLC25A15, KLKB1, LAP3, CPOX,
ALDH1L1, AMBP, FGD6, DHRS11, MB21D2, CLEC4F, EFNA1, WDTC1, SGPP2, RIDA, CPT1A, UBE2G1, CIMIP3, ITIH4, CRYZ, TTC36, APOA2, HYKK, RNASEH2C, ARHGAP42, APOF, HPX, CLDN2, TLE2, TMPRSS6,
DPY19L1, MTHFD1, SHROOM2, SDC1, RAB14, APOC3, PSMB1, CHAC2, RGN, C9orf152, TNFRSF11B, LECT2, ANKRD28, CHUK, CXADR, EPPK1, RPS27L, TM9SF2, CCS, ESRP2, SERPINC1, TMEM125, HACD3, P2RX4, PSMB4,
RAB4A, OAF, GRAMD1C, RPL3, DDI2, F7, SDR42E1, NINJ1, UPB1, PTPRK, CLDN14, WWC1, FRRS1, ATP4A, PGK1, ERBB3, ZNF385B, TLCD4, SLC16A11, THEM4, ALB, GCKR, FMO5, OLFM3, NIPSNAP1,
F12, GIMD1, SGPP1, SP5, APOE, ADI1, KNG1, PRLR, COX5A, VAMP8, TMEM219, NSUN2, HDAC11, SCP2, IDO2, CCDC25, UQCRQ, XYLB, GNPNAT1, HAGH, C2orf81, BCO2, SLC3A1, GPLD1, ACOX2,
ZMPSTE24, DENND5B, STARD10, SEC14L2, FTCD, RNF149, ARHGEF19, SIAE, GCLM, PREPL, CDV3, PHLDB2, CPN1, CHCHD10, REG4, SELENOT, DAGLB, APOA5, RARRES1, TINAGL1, MASP1, CABYR, ABCC2, C8G, SLC66A2,
BMP10, SRD5A1, ACOT12, CLCC1, ARFGEF2, HNF4A, SHB, COA7, SACK1H, SLC23A2, DCXR, ABHD3, SLC2A9, ATP6V0A4, FADS6, RNASE13, SPTBN2, CCT8, A1CF, BST2, LGALS9, GCHFR, HECTD1, GRPEL1, DEPDC7,
JOSD2, LRRC3, TIMMDC1, LDHD, SERPINA7, ANGPTL3, PSMC4, GLUD1, TPRKB, CBLC, ASPG, DNAJC3, TMEM205, AHSG, NLRP6, ADGRL2, TOB1, MCM10, VTN, SCYL2, PM20D1, ABAT, MARCHF6, ASPDH, GPRC5C,
SLC17A4, MAP3K13, DHCR24, SOAT2, GJB1, UBE2D3, TTR, B4GALNT3, PTPRJ, ZDHHC9, ALDH8A1, PTPRF, SUSD4, SEC24C, RABL3, PAFAH2, RB1CC1, KCNN2, SEC63, FKBP4, NHSL3, TRH, CPS1, MTTP, TXNRD1,
STK4, PLA2G12B, RNF128, ASPSCR1, ABCD3, GFRA1, DDT, SLC35A3, MBL2, RETREG2, TLK1, NIT1, PNPO, SERPINF2, SLC17A3, FZD8, MAN1A1, COMMD3, NR1I2, PPM1K, TTPA, AADAT, GLRX, IREB2, DERL2,
METTL26, TBC1D15, C6orf132, ZFYVE1, CCDC138, TDO2, C17orf78, ITIH3, SPINK5, AMFR, HNF1B, AARS1, GJB2, ALG6, HS6ST1, SRP9, ALDH7A1, TM6SF2, MYO1B, NRN1, NECTIN3, LIPC, C1RL, AFM, FAM91A1,
APOC1, PYGL, TOMM70, CREB3L3, PDZK1, C1D, SDC4, HGFAC, AMDHD1, MOB1B, STARD7, RAPH1, GNMT, SLC27A2, IQGAP2, CEP170B, GCGR, SULT1B1, APOA1, ILRUN, IBTK, SEC23A, SLC17A5, TKFC, IL22RA1,
KYAT1, CFI, ALDH9A1, FNDC3A, NDST1, NADK2, SLC35D1, SPRYD4, PANK1, BHMT2, CAMK2N1, LRRC42, APOH, AARS2, FAF2, DPYD, PTER, ABHD18, CA14, KCNAB2, GOLT1A, ARL6IP1, AIFM1, PKHD1, APOC4,
TMEM150A, FAABTP, SCNN1A, NBR1, HPN, ITIH1, BMP5, OCLN, PPCS, LZTS3, PLG, MON2, COPZ1, CYP27A1, C11orf52, QDPR, PCDH1, GALT, GDF2, SMLR1, MAP7, AQP9, MIA2, EEFSEC, SPPL2A,
ACBD5, WBP1L, TACR1, MINDY3, USO1, SLC39A14, CRYGN, HINT1, LRPPRC, JUNB, IL13RA1, TNFRSF19, ABCG8, TMEM184A, DHRS1, ADK, SLC27A5, SURF4, PRKD3, TMEM183A, SLCO2A1, SLCO1B3, BBOX1, FNDC4, C5,
PIPOX, GOT2, PPIP5K2, TTC39C, PLPPR1, HSD17B11, IGSF5, ADH5, ATG13, SLC7A2, TLE5, ACSM1, ACADVL, UBXN4, MIEF1, C1orf210, NIT2, CREG1, GPR155, SLC46A1, KIF12, GPRIN3, BAIAP2L1, DCAF11, PECR,
RNF169, SLC17A1, NOS1AP, GLYCTK, UGT3A1, CA5A, HAL, COLEC11, GCDH, TSPAN31, SEC24A, PRSS53, EPB41L4B, DECR2, PPIB, CIAO1, SLC26A1, MYDGF, IL1RAP, PEMT, ALDH4A1, SLC10A5, SLC35D2, NR2F6, ALDH16A1,
SYCP2L, FAM114A1, DAP, MYRF, PEX7, MRPL15, HDAC6, SDC2, TMTC2, DNAJB11, PRPF18, CDH18, PLXNB2, XKR9, MAGIX, COASY, SLC31A1, EBPL, SLC10A1, AZGP1, TRAF4, UGGT1, OIT3, PLXNB1, AASS,
RELN, FHIP2A, AP1AR, STARD4, GGACT, SPAST, EXPH5, CDC50B, GC, PON1, SERPIND1, BRAP, KHK, HAPLN4, CTH, SLC16A2, RUFY3, GLO1, HOGA1, CISD1, NDFIP1, GLS2, MAT1A, SLC38A4, ASS1,
PROC, MSRB1, ADRA1B, HAO1, UROD, TMEM254, CBS, TRPC4AP, PDCD6, TBCEL, SCLY, CANT1, PHYH, PMM2, ZNF707, SUDS3, ECE1, QPRT, TIMCC, TOR1AIP2, CPB2, LSR, AHCY, SEL1L3, RTP3,
ASGR2, OSTN, PPM1B, FABP7, HMGCL, MFN1, OTC, PCYT2, RBP4, RHPN2, PEX11G, NT5DC3, SUOX, ADTRP, FKBP8, RDH16, NECAB1, TFR2, DNASE2B, TMT1B, ATP7B, DHFR, APOB, TMBIM6, SLC37A3,
NKX2-6, OAT, SIRT3, LACTB, RCL1, LCAT, SLC29A1, C8A, AGMAT, CADPS2, C1orf174, KLHDC3, SEPHS2, FGGY, GOLGA7, SHROOM3, SHMT2, NAPRT, CYP4V2, F10, LRIT2, ESD, F9, SH3BGRL2, SCAP,
SHMT1, INHBC, VKORC1, ABCB7, SLC19A2, PRDX4, FPGS, REEP6, C2CD2, EBP, GCAT, PRODH2, PALS2, CHN2, ACY3, L2HGDH, ITIH2

Decreased expression (229):
ABCC1, ABLIM1, ADAM22, ADD1, ADISSP, ADPRH, AGPS, AK8, ALDOA, ANAPC11, APCDD1, AQP7, ARHGAP1, ARHGAP31, ARL2, ARL2BP, ARRB1, ASCL1, BCAS1, BCAT2, BEAN1, BMP8A, BTBD8, C1orf21, C9orf72,
CA4, CACNG7, CAVIN1, CBX6, CDC23, CDH23, CDH5, CDHR4, CDNF, CDR2, CERS5, CFAP99, CIB2, CLDN19, CPNE8, CRISPLD2, CTPS2, CUL7, CXorf38, CYB5R1, DAB2IP, DCST1, DGAT1, DGKD, DMRT2,
DNASE1L1, DNM3, DOK6, DUSP15, ECEL1, EMX2, ENTREP1, EPB41L1, ESYT1, ESYT2, EYA2, FAM217A, FAM219A, FBXO10, FBXO45, FHL5, FMR1, FNTB, FRMD7, GAL3ST4, GIPR, GIT1, GLDN, GLI1, GLI2,
GLTP, GNB1, GNB2, GNPDA2, GOLT1B, GPER1, GPM6B, GRAMD4, GYS1, HCAR1, HCAR2, HDGFL3, HEG1, HIGD1B, HOXD10, HOXD4, HSPG2, IFI27L2, IMPDH1, INAFM1, IRX2, ITGA6, KATNAL2, KCNA6, KCNC2,
KCNK2, KCNK3, KCNQ4, KCNS3, KCTD10, KCTD17, KCTD19, KIAA1217, KIF5C, KLF7, KRT20, LAMA5, LAMC3, LIPE, LIX1L, LMO1, LMO4, LPL, LRRC36, LRRC3B, LRRC51, MALL, MAML2, MAN1C1, MAPK3,
MAPRE1, MBP, MC2R, MCRIP1, MECP2, MFGE8, MGST2, MLANA, MSX1, MTLN, MYL6, MYO5A, NAAA, NATD1, NBEA, NCOA7, NDRG3, NECAP2, NEXMIF, NIN, NPR3, OLFM1, OSMR, OTOP1, PACS1,
PCBP3, PCDH19, PDE11A, PDZD2, PECAM1, PLAAT5, PLIN1, PLP2, PMP22, PODXL, POU6F1, PPIP5K1, PRKX, PSAT1, PTPN4, PWWP3A, PYCR2, PYGB, RAPGEF3, RASGRF2, RASSF10, RCAN3, RCN2, REEP5, RGMB,
RIPOR1, RTN2, SAV1, SCNN1B, SDCBP, SFXN3, SH3GLB1, SHANK3, SLC25A35, SLC25A36, SLC27A1, SLC39A6, SLC66A3, SLC7A10, SLC9A4, SLITRK4, SMOC2, SOX10, SPARCL1, SPRY2, SSBP4, STAC, STXBP1, SUFU, SUMO2,
SVEP1, TAL1, TBC1D2, TBC1D4, TEP1, THSD7A, TIAM1, TKT, TLR4, TMCC3, TMEM120A, TMEM165, TMEM231, TMEM50B, TNFRSF17, TOPAZ1, TPSG1, TRERF1, TRIM29, TRIM35, TSPAN17, TSPAN3, TSPAN7, VAMP3, VAV3,
VIM, ZBTB4, ZFTA, ZNF704
